Gene set: tamoxifen (4-OHT) (taxmoxifen re GSE26459 mcf7:44
Species: Homo sapiens
Database: Enrichr library MCF7 Perturbations from GEO
Study: GSE26459
Set type: genes differentially expressed in MCF7 cells after a perturbation
Resource: http://www.ncbi.nlm.nih.gov/geo/

Up-regulated or higher (221):
AACS, AAMP, ACLY, ADIRF, ALDH3B2, ALDH4A1, ALDOA, ALYREF, ANXA7, AP3S2, ARF5, ARPC2, ASS1, ATIC, ATP5F1B, ATP5F1E, ATP5MF, ATP6V1E1, BAG3, BAMBI, BANF1, BCAR3, BCAS3, BEX3, BSG,
CD24, CDH1, CDK2AP1, CHCHD2, CISD1, CKMT1A, CLN3, CORO1C, COX6C, COX7A2, COX7A2L, COX7B, COX7C, COX8A, CREB3L4, CSRP1, CYP1A1, CYP51A1, DARS1, DBI, DDIT4, DDX21, DHCR7, DHX32, DLST,
DNAJB1, DNPEP, DSTN, DSTNP2, EEF1A1P9, EEF1D, EEF1G, EEF2, EFHD1, EMD, ENO1, ENOPH1, FAM32A, FAU, FBP1, FHIP1A, FIS1, FOXO6, FTH1, FTH1P5, GAPDH, GAS5, GATD3, GET4, GNAS,
GPI, GRN, GSTM3, HADHB, HAGHL, HMGCR, HSP90AA1, HSPA1B, IDI1, IFITM2, IFITM3, IGFBP2, INSIG1, IRX3, JUND, KRT18, KRT8, LDLR, LDOC1, LOC151760, LSS, LXN, MGST1, MIF, MLF2,
MRFAP1, MSMO1, MVD, MYL12B, NAV2-AS4, NDUFA13, NDUFB11, NHERF1, NOMO2, NONO, PEBP1, PFN1, PIK3R3, PMVK, PPIC, PPP4C, PPT1, PRDX1, PRELID1, PSAP, PSMC5, PSMD4, PSMD8, PSMG2, RASD1,
RBX1, RHOC, RPL10A, RPL11, RPL12, RPL14, RPL18, RPL24, RPL26, RPL28, RPL29, RPL3, RPL30, RPL31, RPL35, RPL35A, RPL37A, RPL38, RPL39, RPL4, RPL41, RPL7, RPL7A, RPL8, RPL9,
RPN1, RPP25L, RPS12, RPS13, RPS14P3, RPS16, RPS18, RPS19, RPS2, RPS20, RPS21, RPS24, RPS27, RPS29, RPS3A, RPS4X, RPS5, RPS6, RPS9, RUSC1, S100A10, S100A11, S100A13, S100A14, S100A16,
SCD, SEC61A1, SEPTIN9, SETP4, SFN, SH3BGRL3, SLC7A5, SMARCD2, SNHG29, SNRPD2, SNRPD3, SORT1, SPINT2, SQLE, STARD10, STRA13, SUB1, TCEAL4, TFF3, THEM6, TIMP3, TM7SF2, TMA7, TMBIM6, TMEM183BP,
TMEM205, TMSB10, TNFRSF12A, TPT1, TRIB3, TRIM16, TRMT112, TSC1, TSG101, TUBA1A, TUBA1B, TUBA1C, TUBB, TUFT1, TXN, UBB, UBC, UCP2, UFD1, UNG, UQCRQ

Down-regulated or lower (379):
YWHAG SLIRP UBE2C CIB1 BASP1 PCBP2 GDI2 SAPCD2 RPS17 ADIPOR1 BOLA1 GRB2 GFOD2 NDUFA1 B4GALT1 PPIA FANCE SNRPG HMGB1 NFKBIA PSMC3 MALAT1 UBE2T DAP3 PRDX4
AK4 ZFAS1 RAD51C SEMA3C GNPNAT1 HSPD1 AMD1 ATP6V0C TFRC PFDN5 HDGF PHGDH AHCYL1 SYNCRIP NOAZFP NME1-NME2 FLNA TBK1 PKMYT1 PPP1CB BRIP1 RPL13AP6 PTMA UBE2E3 RPL36AL
RTL8A MPHOSPH10 RPL32 CTTN SLF2 BZW2 ANP32B PTGES3 TPD52 RCC2 PKM NBPF9 RPN2 SPRED3 GPX4 EIF4G1 TPD52L1 STOML2 TOMM40 FASN ILF2 NBPF20 TMEM179B PSMB6 MRPS34
AGO2 TOE1 ZNG1A NBPF15 ELOC TUBB4B POLR2H DHCR24 UBL3 SLC35B1 MRPS23 SUMO3 PSMD6 SF3B1 MRPS35 ZNG1F EEF1A2 CYC1 LDHA LAPTM4A ARPP19 TEKT4P2 UQCRH EIF3CL PCNA
EPCAM NDUFB10 HERC2 SUMO2 LOC100505497 ADRM1 EPPK1 BLVRB WWP1 MT-CO1 HSPA1A AP1S1 RPL13A CDV3 EIF4A1 PRKAR2A GOLPH3 AHSA1 TENT4B NOL11 RNF44 PRPF4 CLEC3A IER3 INHBB
HSPA5 RHOA ECHS1 YWHAZ RPS11 TRIM28 AGR2 NPM1 MYO5C ARFIP2 GARS1 CYREN SMS TOMM5 RPL7L1 MORF4L1 DHX36 RPS25 RPS23 NDUFC2 CLTC GALNT1 COX6B1 PSMA4 ATP5PB
PPIF DNMT1 AKAP1 ZNF665 GCSHP5 VBP1 NBPF14 PEMT OAZ1 RPS3 FBL COMT CCT8 UGCG WASHC4 ABCD3 MRPL24 PSMA7 CD81 IMPDH2 SKP1 CCT6A RAC1 MGRN1 SNRPB
PRELID3B PHB1 IARS1 MISP UQCRC1 SYBU PFDN4 NDUFB9 TFF1 HYOU1 BZW1 KARS1 NAA20 RTN4 EEF1A1 MYC MZT2A STARD7 CFL1 MYL12A SNHG6 MT-CO2 NAP1L1 SLC39A1 RAN
STUB1 SRP9 LGALS3 GABARAP TOP1 IMP3 PA2G4 PGK1 VDAC2 CCT7 CCND1 SRSF9 HSPE1 HSP90AB1 DCAF6 HNRNPH1 ZMYND11 PSMD11 NDUFS5 ATP5PD CDH3 DHX15 RXYLT1 LAPTM4B HMMR
EEF1B2 ATP5F1C WDR45B TK1 HSPA8 IDH1 MRPL9 JTB COXFA4 ATP5MG NCOA3 RACK1 MB EBNA1BP2 SNRPF PSMD1 POLE3 ERGIC1 NBPF10 G6PD TMPRSS5 UQCR10 BAG6 HACD3 EIF4A3
PALLD ACTA2 AMPD2 DCPH1 SEC11A GGCT LYPLA1 ATOX1 GHITM EIF1 HK1 CRABP2 USP10 PPIB SLC1A5 BRMS1 RNF11 NPTN NDUFAF8 ACTG1 H3P6 TUBB3 MT-ND4 TMEM203 CNBP
ST3GAL5 SUMO4 EBP RNPS1 NEDD8 EIF4B PSMB4 PFN2 SCRN1 ID1 PCBP1 RPL37 NELFCD DOLPP1 PTPA WWC3 MEST IL17RC PABPC3 HNRNPAB AKT1 ACTG2 RPL19 MAEA XBP1
RPLP0 MT-CO3 BCAS2 CHTF8 PHB2 GSE1 RPL13 EIF3D H3-3B DPM1 MCM2 BRD2 SNHG16 PTP4A2 RPSA CAPNS1 YWHAQ EIF5A NACA4P MXD3 TOMM34 TSPYL5 H2AZ1 DANCR MT-ND3
SNRPB2 YWHAB HIGD2A MRPL3 RNASEK SH3BP5 CDCA4 PPP1CA OTOR RPS26 TMEM97 TPI1 SEPHS2 PTMAP5 SNU13 ATP5MC1 NCSTN PIN1 LSM4 TSKU PSMD2 TXNDC5 SLC25A5 DKC1 XRCC5
LYSMD2 PSMC4 BTF3 DTWD2 RPL36 PPP3CA PTPRU ACTBP9 DDR1 TMSB4X CDK4 TMEM147 LRATD2 CALR STK25 KIF5B HSPB1 MT-ND2 EIF3I TDG RAB5C AP1B1 EPR1 DCXR MTCH1
CSDE1 HNRNPK STC2 ETFA
